TRIM28
Homo sapiens, Enrichr library LINCS L1000 CRISPR KO Consensus Sigs

Set type: genes differentially expressed after knockdown, knockout, mutation or overexpression of the named gene
Resource: https://maayanlab.cloud/sigcom-lincs/#/Download

Up-regulated or higher (246):
ABHD3, ABHD6, ACAT2, ACP5, ADGRG2, AGR2, AKR1B10, AMIGO2, ANPEP, ANXA4, APOLD1, AQP8, AQP9, ARF3, ARID4B, ARNT2, ATP6V0D1, ATP6V1E1, BASP1, BCHE, BHMT2, BID, BIRC2, C4BPB, CANT1,
CASP7, CCL13, CCL17, CCL18, CCNE2, CCP110, CD209, CD36, CD40, CD63, CDC20, CDC42, CDC45, CDKN1A, CDS2, CEACAM6, CEACAM7, CENPU, CES1, CFB, CFD, CFH, CLCA4, CNIH4, CNPY3,
COL5A2, CPA3, CPB1, CPM, CRELD2, CREM, CRIP1, CSNK2B, CSRP1, CTSA, CTSK, CTSL, DAAM2, DAXX, DCLK1, DDR2, DDX60, DGKD, DHRS11, DMXL2, DNAJA3, DUSP3, DYSF, E2F3, EIF1AY,
ERBIN, ESYT1, EZR, F13A1, FABP1, FCER1G, FEZ2, FGF13, FGFR2, FKBP1A, FN1, FOXF1, G6PD, GALNT12, GDE1, GLUL, GOLM1, GPRC5A, GREM1, GTF2E2, GUCA2A, GUCY1A1, HHEX, HLA-DQA1, HOXB7,
HPGD, HSD11B1, HSD17B6, HSPA1A, HSPB8, IARS2, IFI44, IFI6, IFIT1, IFT25, IL10RA, IL1R1, IL1R2, IL7R, IRS1, IRS2, ISG15, ISLR, ITGAM, JUP, KAT2B, KIF20A, KLF11, KRT18, KRT19,
LGALS3BP, LMO3, LPIN2, LSM5, LY6E, MAGEA3, MAGEA6, MAN2A1, MANF, MAOA, MAPK1, MAPK13, MBNL2, MBOAT7, MCM2, MCOLN1, MET, MGST3, MICAL2, MITF, MMD, MMP11, MMP2, MS4A12, MT1M,
MTCL1, MX1, NETO2, NFATC4, NRP1, NTAN1, OAS1, OAS2, OPN3, ORAI3, OSBPL11, PARP12, PBLD, PCDH17, PCLAF, PCNA, PCSK5, PCSK6, PDE4D, PGD, PI4KA, PLAAT3, PLK2, PLN, PLP2,
PMP22, PON2, PON3, POSTN, PPARG, PPP2R5A, PPT1, PRAME, PRKACB, PRKAR1A, PRKCB, PSMF1, RAB7A, RAMP1, RASL12, RBM47, RCAN2, RERE, RIN2, RNASE1, RPS4Y1, S100A10, S100A4, SAP30, SCARB2,
SELENBP1, SERPING1, SERPINI1, SFTPA2, SLC16A6, SLC25A13, SLC27A3, SLC2A6, SLC38A4, SLC7A8, SMPDL3A, SNAP29, SOCS1, SPINT2, SPON2, SPP1, STAB1, STC1, SYNM, SYNRG, TBX3, TDP2, TIMELESS, TM4SF1, TMEM123,
TMEM176B, TMT1A, TOB1, TOM1L1, TPSAB1, TPSB2, TPST2, TSKU, TSPAN4, TTR, TXNRD1, TYMS, UBE2C, UBR2, UBR7, UFD1, UFM1, UPP1, ZG16, ZNF395, ZWINT

Down-regulated or lower (246):
ABLIM1, ADAM12, ADAM28, ADD3, AKAP12, ALG13, ALOX5AP, AMMECR1, APOD, ARHGEF10, ARHGEF3, ARMCX2, ARMCX3, ASCL1, ASRGL1, ATF4, AZIN1, B3GNT2, B4GALT6, BAALC, BAX, BCAT1, BHLHE41, CADM1, CALB1,
CASP2, CCL20, CCN2, CCN3, CD48, CD58, CDH6, CELSR2, CEMIP, CEPT1, CHL1, CHST2, CIRBP, CLDN10, CLK4, CREB3L1, CRYAB, CSTA, CXCL12, CXCL5, CYBA, CYP27B1, DCN, DDIT4, DENND2D,
DEPP1, DEPTOR, DLK1, DMD, DNTT, DYRK4, DZIP1, E2F5, EAF2, EAPP, EDF1, EEF1B2, EEF1D, EEF2, EIF2S3, EIF3E, EIF5A, ELF3, ELOVL4, ELP1, ELP5, EPS8L2, EPYC, ETV5, F2R,
FABP5, FABP7, FAM171A1, FBLN5, FGF1, FGFR4, FHL1, FMO1, FMO2, FOLR1, FSD1, FZD6, FZD7, GABRP, GALNT14, GAPDH, GAS1, GATM, GSTP1, GTPBP8, HBD, HBS1L, HNRNPL, HS3ST1, HTRA1,
ID4, INSM1, ITM2A, IVNS1ABP, JAM2, KCTD12, KDELR1, KDELR3, KLK10, KLK11, KLK6, KLK7, KLK8, KMT2A, KRT14, KRT23, KRT6A, LCN2, LIG1, LIMA1, LOX, LPL, LRP4, LSM7, LTA4H,
LTF, MAL, MATN2, MFAP3L, MFAP5, MIA, MRPL23, MRPS2, MUC16, MYB, MYH10, MZB1, NDRG1, NEBL, NFAT5, NFIL3, NHP2, NOL3, NOP53, NOSIP, NPIPB3, NPM1, NQO2, NTS, NXN,
OAZ1, OLR1, OXTR, PABPC3, PAFAH1B3, PCSK1N, PDZD2, PEG3, PI3, PIEZO1, PLCB1, PLEKHJ1, PLLP, PMP2, PPBP, PPP1R13L, PPP1R15A, PPP2R2B, PRDX4, PRMT1, PROM1, PRPF39, PRUNE2, PSAT1, PTHLH,
PTN, PTPRN2, PTPRZ1, PUF60, RAI2, RCAN1, RCN1, RELN, REXO2, RGS10, RGS17, RHOH, RPL13, RPL13A, RPL14, RPL18, RPL29, RPL36, RPS25, RPS5, RPS9, RTN2, RUVBL2, S100A7, S100A8,
S100A9, SACS, SCG2, SCGB2A1, SCN3A, SCNN1A, SELENOW, SEMA5A, SERPINA1, SGCB, SH3YL1, SLC1A5, SLC7A1, SNCA, SNRPD2, SOCS2, SPRED2, SPRY4, SRPX, SSR3, STK10, STT3A, TARBP1, TBC1D9B, TCF4,
TGFBR3, TIMM9, TIMP4, TMED9, TNFRSF11B, TNIK, TRAP1, TRAPPC12, TSLIG3A, TUBB2B, U2AF1, UBE2J1, UGCG, VAV3, VCAM1, VLDLR, VTCN1, XPO7, YBX3, ZBED2, ZNF83
